BRD-K49448285_Bisindolylmaleimide IV_MCF7_6.0_h_10.0_um
Homo sapiens, Harmonizome dataset LINCS L1000 CMAP Signatures of Differentially Expressed Genes for Small Molecules

Set type: small molecule perturbation
Association: gene-small molecule associations by differential expression of gene following small molecule perturbation
Measurement: gene expression by L1000 assay

Increased expression (23):
SERPINE2, FGFR4, TIMP3, PEG10, PHLDA1, TPST1, TIPARP, IER3, BHLHE40, FAM117A, CLU, 1060P11.3, CD24, DUSP4, CHMP6, DDIT4, KLF4, HSPA1A, PRKCQ, S100A8, AREG, MAPKAPK5, ABCC3

Decreased expression (29):
IGKV1-5, OLFM4, MSMB, DSTN, KLK11, IGKV4-1, FOLH1, CFD, DCN, ADIRF, HSPB8, CPE, TARP, IGKC, CENPN, SNX6, RGS4, TBX2, JCHAIN, POSTN, NFIB, LCP1, PRUNE2, RGS5, ATAD2,
IGHM, PFDN4, C1QB, PLA2G2A
